Organism: Homo sapiens
Source: Enrichr library LINCS L1000 Chem Pert
Set type: genes differentially expressed after treatment with a drug or compound
Resource: https://clue.io/

Up-regulated or higher (34):
SYK, APBA1, SLC14A2, HDGFL3, LYRM1, ERVMER34-1, HEMK1, CPN2, BCR, BMP10, APOBR, ASB4, EPOR, KCNF1, CLDN15, IFNA2, ERG28, BOP1, CCND2, PRR14L, FZD1, ANP32A, GLP2R, LOC100508797, AIMP2,
DPEP1, C1orf35, GRTP1, DMWD, GPR161, ARPC4, CYP51A1, ARIH1, HEXA

Down-regulated or lower (45):
CTRB2, NR0B2, NPAS2, CYLC1, PLSCR2, IGFBP1, AKT1, CUL9, GJD2, CDKN2D, PPP1CA, ADAP1, BMAL1, CCL17, AK2, SLC27A3, ABHD2, MIA2, RAB27A, ENSA, WFDC8, DHRS2, TAFAZZIN, CSGALNACT2, NR4A3,
AVEN, ID4, CLU, ZNHIT2, GNG5, ITCH, CYP2W1, NR0B1, COL4A3, KCNA2, ADM, BRAP, FGA, ITIH4, CXCR5, ZNF783, CD164, ASAP2, RFC5, AP1S1

Gene set: CPC011 VCAP 24H-mirtazepine-10.0
